Organism: Homo sapiens
Source: Enrichr library LINCS L1000 Chem Pert
Set type: genes differentially expressed after treatment with a drug or compound
Resource: https://clue.io/

Up-regulated or higher (83):
- ADIRF (adipogenesis regulatory factor)
- TXNIP (thioredoxin interacting protein)
- GAS1 (growth arrest specific 1)
- LPIN1 (lipin 1)
- CFB (complement factor B)
- SLC1A1 (solute carrier family 1 member 1)
- GLS (glutaminase)
- OPTN (optineurin)
- AKR1C3 (aldo-keto reductase family 1 member C3)
- CRYAB (crystallin alpha B)
- YPEL5 (yippee like 5)
- C3 (complement C3)
- CERS6 (ceramide synthase 6)
- AKR1C1 (aldo-keto reductase family 1 member C1)
- PBXIP1 (PBX homeobox interacting protein 1)
- PDIA5 (protein disulfide isomerase family A member 5)
- FTH1 (ferritin heavy chain 1)
- SCD (stearoyl-CoA desaturase)
- ATP1B1 (ATPase Na+/K+ transporting subunit beta 1)
- ISG15 (ISG15 ubiquitin like modifier)
- AKR1C2 (aldo-keto reductase family 1 member C2)
- MBNL2 (muscleblind like splicing regulator 2)
- HACD1 (3-hydroxyacyl-CoA dehydratase 1)
- VTCN1 (V-set domain containing T cell activation inhibitor 1)
- CCN5 (cellular communication network factor 5)
- DSTN (destrin, actin depolymerizing factor)
- SCGB2A2 (secretoglobin family 2A member 2)
- ATF3 (activating transcription factor 3)
- STAP2 (signal transducing adaptor family member 2)
- UBXN4 (UBX domain protein 4)
- MFAP5 (microfibril associated protein 5)
- CA12 (carbonic anhydrase 12)
- SESN1 (sestrin 1)
- RHOQ (ras homolog family member Q)
- FXR1 (FMR1 autosomal homolog 1)
- RHOB (ras homolog family member B)
- H2AC6 (H2A clustered histone 6)
- SLC25A4 (solute carrier family 25 member 4)
- COL11A1 (collagen type XI alpha 1 chain)
- CCNG1 (cyclin G1)
- IFITM1 (interferon induced transmembrane protein 1)
- COMP (cartilage oligomeric matrix protein)
- ITGAV (integrin subunit alpha V)
- HSPB8 (heat shock protein family B (small) member 8)
- NNMT (nicotinamide N-methyltransferase)
- LRRC15 (leucine rich repeat containing 15)
- STK26 (serine/threonine kinase 26)
- TSC22D3 (TSC22 domain family member 3)
- VWA5A (von Willebrand factor A domain containing 5A)
- ANGPTL2 (angiopoietin like 2)
- CDKN1A (cyclin dependent kinase inhibitor 1A)
- BST2 (bone marrow stromal cell antigen 2)
- RCN1 (reticulocalbin 1)
- SOX4 (SRY-box transcription factor 4)
- ARMCX3 (armadillo repeat containing X-linked 3)
- ASPN (asporin)
- NUPR1 (nuclear protein 1, transcriptional regulator)
- IFI27 (interferon alpha inducible protein 27)
- MTSS1 (MTSS I-BAR domain containing 1)
- CYFIP2 (cytoplasmic FMR1 interacting protein 2)
- PGGHG (protein-glucosylgalactosylhydroxylysine glucosidase)
- FOLR1 (folate receptor alpha)
- DDR1 (discoidin domain receptor tyrosine kinase 1)
- PNRC1 (proline rich nuclear receptor coactivator 1)
- VLDLR (very low density lipoprotein receptor)
- ST6GAL1 (ST6 beta-galactoside alpha-2,6-sialyltransferase 1)
- FAM117A (family with sequence similarity 117 member A)
- PIK3R3 (phosphoinositide-3-kinase regulatory subunit 3)
- TNNT1 (troponin T1, slow skeletal type)
- HMOX1 (heme oxygenase 1)
- TUFT1 (tuftelin 1)
- GAS6 (growth arrest specific 6)
- PCP4 (Purkinje cell protein 4)
- SELENOP (selenoprotein P)
- PLAAT3 (phospholipase A and acyltransferase 3)
- CD58 (CD58 molecule)
- CDKN1C (cyclin dependent kinase inhibitor 1C)
- GPX3 (glutathione peroxidase 3)
- TPD52L1 (TPD52 like 1)
- ASS1 (argininosuccinate synthase 1)
- ADA (adenosine deaminase)
- SPP1 (secreted phosphoprotein 1)
- VCAN (versican)

Down-regulated or lower (141):
- MAD2L1 (mitotic arrest deficient 2 like 1)
- NEIL3 (nei like DNA glycosylase 3)
- CKS1B (CDC28 protein kinase regulatory subunit 1B)
- EMG1 (EMG1 N1-specific pseudouridine methyltransferase)
- KCTD12 (potassium channel tetramerization domain containing 12)
- GTSE1 (G2 and S-phase expressed 1)
- CDC45 (cell division cycle 45)
- DKK1 (dickkopf Wnt signaling pathway inhibitor 1)
- CDC7 (cell division cycle 7)
- TRIP13 (thyroid hormone receptor interactor 13)
- EXO1 (exonuclease 1)
- COL6A3 (collagen type VI alpha 3 chain)
- SHCBP1 (SHC binding and spindle associated 1)
- CCNF (cyclin F)
- CCNA2 (cyclin A2)
- ASPH (aspartate beta-hydroxylase)
- MKI67 (marker of proliferation Ki-67)
- DNMBP (dynamin binding protein)
- NET1 (neuroepithelial cell transforming 1)
- MYBL1 (MYB proto-oncogene like 1)
- NRP1 (neuropilin 1)
- CDC25A (cell division cycle 25A)
- RFC3 (replication factor C subunit 3)
- EFHD2 (EF-hand domain family member D2)
- UBE2C (ubiquitin conjugating enzyme E2 C)
- MCM6 (minichromosome maintenance complex component 6)
- DHFR (dihydrofolate reductase)
- KIF18B (kinesin family member 18B)
- NAV3 (neuron navigator 3)
- EPHA2 (EPH receptor A2)
- PHLDA1 (pleckstrin homology like domain family A member 1)
- DDX11 (DEAD/H-box helicase 11)
- ESPL1 (extra spindle pole bodies like 1, separase)
- TYMS (thymidylate synthetase)
- GGCT (gamma-glutamylcyclotransferase)
- TACC3 (transforming acidic coiled-coil containing protein 3)
- PCNA (proliferating cell nuclear antigen)
- MCM2 (minichromosome maintenance complex component 2)
- NDC80 (NDC80 kinetochore complex component)
- CENPF (centromere protein F)
- CDKN2C (cyclin dependent kinase inhibitor 2C)
- TOP2A (DNA topoisomerase II alpha)
- ECT2 (epithelial cell transforming 2)
- PSRC1 (proline and serine rich coiled-coil 1)
- ALDH1A3 (aldehyde dehydrogenase 1 family member A3)
- RFC2 (replication factor C subunit 2)
- STMN1 (stathmin 1)
- KIF11 (kinesin family member 11)
- MCM4 (minichromosome maintenance complex component 4)
- AURKB (aurora kinase B)
- MAFF (MAF bZIP transcription factor F)
- POLE2 (DNA polymerase epsilon 2, accessory subunit)
- PHLDA2 (pleckstrin homology like domain family A member 2)
- SRGN (serglycin)
- FOSL1 (FOS like 1, AP-1 transcription factor subunit)
- TM4SF1 (transmembrane 4 L six family member 1)
- RAD51 (RAD51 recombinase)
- TIMELESS (timeless circadian regulator)
- F3 (coagulation factor III, tissue factor)
- STX1A (syntaxin 1A)
- GINS2 (GINS complex subunit 2)
- MELK (maternal embryonic leucine zipper kinase)
- HMGB2 (high mobility group box 2)
- KIF15 (kinesin family member 15)
- H2AX (H2A.X variant histone)
- ETV1 (ETS variant transcription factor 1)
- HMGA1 (high mobility group AT-hook 1)
- CEP55 (centrosomal protein 55)
- DUT (deoxyuridine triphosphatase)
- LMNB1 (lamin B1)
- GINS1 (GINS complex subunit 1)
- PLK4 (polo like kinase 4)
- CDCA4 (cell division cycle associated 4)
- PNP (purine nucleoside phosphorylase)
- RAD51AP1 (RAD51 associated protein 1)
- PCLAF (PCNA clamp associated factor)
- FANCI (FA complementation group I)
- ORC6 (origin recognition complex subunit 6)
- JADE2 (jade family PHD finger 2)
- SOX9 (SRY-box transcription factor 9)
- ZWINT (ZW10 interacting kinetochore protein)
- MCM10 (minichromosome maintenance 10 replication initiation factor)
- DSCC1 (DNA replication and sister chromatid cohesion 1)
- NCAPG (non-SMC condensin I complex subunit G)
- PRIM1 (DNA primase subunit 1)
- DUSP6 (dual specificity phosphatase 6)
- TUBB4B (tubulin beta 4B class IVb)
- FANCG (FA complementation group G)
- ATAD2 (ATPase family AAA domain containing 2)
- CDC6 (cell division cycle 6)
- EZH2 (enhancer of zeste 2 polycomb repressive complex 2 subunit)
- DONSON (DNA replication fork stabilization factor DONSON)
- FEN1 (flap structure-specific endonuclease 1)
- DTL (denticleless E3 ubiquitin protein ligase adapter)
- MCM7 (minichromosome maintenance complex component 7)
- FABP5 (fatty acid binding protein 5)
- PRKDC (protein kinase, DNA-activated, catalytic subunit)
- FOXM1 (forkhead box M1)
- RFWD3 (ring finger and WD repeat domain 3)
- RACGAP1 (Rac GTPase activating protein 1)
- SLBP (stem-loop histone mRNA binding protein)
- HBEGF (heparin binding EGF like growth factor)
- SUV39H1 (SUV39H1 histone lysine methyltransferase)
- LAMA3 (laminin subunit alpha 3)
- MCM5 (minichromosome maintenance complex component 5)
- RRM2 (ribonucleotide reductase regulatory subunit M2)
- SPRY2 (sprouty RTK signaling antagonist 2)
- KCNN4 (potassium calcium-activated channel subfamily N member 4)
- WNT5A (Wnt family member 5A)
- TTK (TTK protein kinase)
- CSE1L (chromosome segregation 1 like)
- RRM1 (ribonucleotide reductase catalytic subunit M1)
- CDCA8 (cell division cycle associated 8)
- CDCA3 (cell division cycle associated 3)
- NEK2 (NIMA related kinase 2)
- ARHGDIB (Rho GDP dissociation inhibitor beta)
- BRCA1 (BRCA1 DNA repair associated)
- TLR4 (toll like receptor 4)
- NELL2 (neural EGFL like 2)
- CENPU (centromere protein U)
- FBXO5 (F-box protein 5)
- STK39 (serine/threonine kinase 39)
- ARHGAP29 (Rho GTPase activating protein 29)
- EREG (epiregulin)
- LIG1 (DNA ligase 1)
- ENC1 (ectodermal-neural cortex 1)
- SPRY4 (sprouty RTK signaling antagonist 4)
- MCM3 (minichromosome maintenance complex component 3)
- SPC25 (SPC25 component of NDC80 kinetochore complex)
- SMS (spermine synthase)
- IGF2BP3 (insulin like growth factor 2 mRNA binding protein 3)
- ETV5 (ETS variant transcription factor 5)
- NCAPH (non-SMC condensin I complex subunit H)
- KIF4A (kinesin family member 4A)
- POLA1 (DNA polymerase alpha 1, catalytic subunit)
- SFRP1 (secreted frizzled related protein 1)
- CDK1 (cyclin dependent kinase 1)
- EMP1 (epithelial membrane protein 1)
- HJURP (Holliday junction recognition protein)
- ASF1B (anti-silencing function 1B histone chaperone)
- S100P (S100 calcium binding protein P)

Set: LJP006 HS578T 24H-PD-0325901-1.11
